# Genes Down-Regulated In Mural Cells Of HD Patients Vs Control PMID32681824

Organism: Homo sapiens
Source: Enrichr library HDSigDB Human 2021
Set type: gene signatures collected for Huntington's disease research
Resource: https://www.hdinhd.org/

Genes (452):
ABCA5, ABCA6, ABCC9, ABHD5, ABI2, ACTB, ACTG1, ACYP2, ADAM22, ADGRD1, ADGRF5, ADGRL3, ADK, ADM, AHI1, AKAP12, AKAP7, AMOTL1, ANGPTL4, ANKRD12, ANKS1B, ANO3, APBB2, APOO, ARFGEF1,
ARGLU1, ARHGAP24, ARHGAP29, ARHGAP42, ARHGEF17, ARHGEF40, ARNT2, ARPC3, ARPP19, ARPP21, ARRB1, ARSG, ASAP1, ASCC3, ASPN, ATP10D, ATP1A2, ATP2B1, ATP8B1, AUTS2, AXL, B2M, BACH1, BAIAP2L2, BEX3,
BICD1, BLCAP, BOD1L1, BTBD9, BTG2, C2CD2, CA2, CACNA1C, CALD1, CALM1, CC2D2A, CCDC3, CCDC66, CD46, CD63, CD9, CDC42BPA, CDH11, CDH6, CEBPD, CFH, CGGBP1, CIRBP, CNTN4, COBLL1,
COL18A1, COL4A1, COL4A2, COL4A3, COL4A4, COL5A2, COL5A3, COL6A2, COL7A1, COLEC12, COX7C, CPE, CPM, CPQ, CREM, CTDSPL, CTSL, CTSV, CYP1B1, CYTH3, DAAM2, DACH1, DCN, DDAH1, DDX18,
DDX21, DDX24, DDX5, DECR1, DGKB, DHX29, DKK3, DLC1, DLG1, DMD, DNM1L, DOK6, DPH6, DPYSL2, DYNLL1, EDIL3, EEF1A1, EEF1A1P5, EGR1, EIF1, EIF2S2, EIF4A2, ELN, EML4, EPAS1,
EPB41L2, EPC1, EPS8, EPSTI1, ERAP1, ERICH1, ESF1, F3, FARS2, FBLN1, FEZ2, FGD4, FGF1, FHL2, FILIP1L, FKBP10, FLNA, FN1, FNBP4, FNDC3A, FRMD3, FRMD6, FRY, FSTL1, FTH1,
FUS, GADD45B, GCC2, GGT5, GNAS, GPATCH2, GPC5, GRIA4, GRK3, GRK5, GRM3, GRM8, GUCY1A2, HDAC8, HINT1, HNRNPA2B1, HNRNPC, HNRNPCL1, HNRNPCL2, HNRNPCL4, HNRNPDL, HSPA12A, HSPA5, IER2, IFI44L,
IFITM2, IFITM3, IGFBP2, IGFBP7, ILK, INPP4B, ITGA1, ITGA10, ITGB1, ITGB5, ITGBL1, ITIH5, ITM2B, ITM2C, JADE1, JAK1, JMJD1C, JUNB, KCNB1, KCNIP4, KIRREL1, KLHL23, KLHL5, KMT5B, KTN1,
LAMA2, LAMA4, LAMB1, LAMC3, LDB2, LHFPL6, LIMA1, LIN7A, LPL, LRP4, LRPAP1, LRPPRC, LTBP2, LZTS1, MACROD2, MAFK, MAP4, MAP4K3, MCL1, MED12L, MEF2C, MGLL, MICU3, MIS18BP1, MLXIP,
MON2, MOSMO, MPPED2, MT1X, MT2A, MT3, MTERF4, MYL12A, MYL12B, MYO1B, NAALADL2, NAV2, NBEAL1, NCBP3, NCK2, NEDD9, NEGR1, NFKBIA, NHSL1, NKD1, NKTR, NLK, NOTCH3, NOX4, NPTN,
NR4A1, NSD3, NSF, NTM, P2RY14, PAG1, PAMR1, PAPSS2, PARP14, PAWR, PAXBP1, PCBP3, PCM1, PCNX4, PCP4, PDCD7, PDE2A, PDE5A, PDE7B, PDE8A, PDE8B, PDGFRB, PDZD2, PEAK1, PEBP1,
PENK, PER3, PHC2, PHF10, PHKB, PHLDA1, PHLDB1, PID1, PILRB, PKP2, PLAGL1, PLCE1, PLP1, PLPP1, PLXDC1, PMEPA1, PNISR, PNN, PPIB, PPM1H, PPP1R10, PREX2, PRKCB, PRKN, PRMT2,
PRP4K, PRRX1, PTCHD4, PTEN, PTN, PTPDC1, PTPN1, PUM3, RAB11A, RAD23B, RANBP17, RAPH1, RASA1, RASAL2, RBM20, RBMS3, RBMX, RCSD1, REEP5, RERG, REV3L, RFTN1, RGS5, RGS7BP, RIC1,
RIPK1, RND3, RNF111, RNH1, RPL10A, RPL14, RPL15, RPL24, RPL29, RPL30, RPL5, RPS27A, RPS4X, RPS6, RPS6KA2, RPS7, RPS9, RSRP1, RUNX2, RYK, S100A11, SAT1, SBF2, SCFD1, SCFD2,
SCG2, SCLT1, SCMH1, SDK1, SECISBP2, SELENOM, SELENOS, SEMA3C, SENP6, SERF2, SERINC1, SFPQ, SGCD, SGIP1, SGPL1, SH2B3, SH3RF1, SLC12A2, SLC12A7, SLC16A6, SLC19A1, SLC1A2, SLC1A3, SLC20A2, SLC22A23,
SLC2A12, SLC38A11, SLC6A1, SLC6A12, SLC6A13, SMC6, SMIM19, SMIM3, SMOC2, SMYD3, SNAP25, SNRK, SNRNP70, SNTB1, SON, SPAG16, SPARC, SPARCL1, SPP1, SPRY1, SPSB1, SQSTM1, SRP14, SRPX2, SRSF10,
SRSF5, SRSF7, SSH1, ST3GAL5, STARD13, STXBP4, SUMF1, SVEP1, SYT1, TAC1, TAF1D, TEFM, TENM3, TESC, THBS2, TIMP1, TMEM168, TMEM204, TMSB10, TMSB4X, TNS2, TNS3, TPM1, TPT1, TPT1P8,
TRIP12, TRMT10B, TRPC3, TTC14, TTN, U2SURP, UAP1, UCK2, UGP2, USP12, USP47, USP53, VMP1, VOPP1, WSB1, XAF1, XPO6, XRCC5, YME1L1, ZEB1, ZNF107, ZNF208, ZNF729, ZNF91, ZNF99,
ZRANB2, ZSWIM5

Study: PMID:32681824
